Organism: Homo sapiens
Source: Enrichr library LINCS L1000 Chem Pert
Set type: genes differentially expressed after treatment with a drug or compound
Resource: https://clue.io/

Up-regulated or higher (81):
- ABHD2 (abhydrolase domain containing 2, acylglycerol lipase)
- ADAM10 (ADAM metallopeptidase domain 10)
- ADCY2 (adenylate cyclase 2)
- ADH5 (alcohol dehydrogenase 5 (class III), chi polypeptide)
- ADRB3 (adrenoceptor beta 3)
- AKAP13 (A-kinase anchoring protein 13)
- ALDH18A1 (aldehyde dehydrogenase 18 family member A1)
- ANP32A (acidic nuclear phosphoprotein 32 family member A)
- AOX1 (aldehyde oxidase 1)
- ASRGL1 (asparaginase and isoaspartyl peptidase 1)
- ATP2A3 (ATPase sarcoplasmic/endoplasmic reticulum Ca2+ transporting 3)
- ATP6V0C (ATPase H+ transporting V0 subunit c)
- BHMT2 (betaine--homocysteine S-methyltransferase 2)
- BRAP (BRCA1 associated protein)
- BTF3P11 (basic transcription factor 3 pseudogene 11)
- C5 (complement C5)
- CASP1 (caspase 1)
- CASP6 (caspase 6)
- CBLL1 (Cbl proto-oncogene like 1)
- CD40 (CD40 molecule)
- CD55 (CD55 molecule (Cromer blood group))
- CDHR1 (cadherin related family member 1)
- CHRNA9 (cholinergic receptor nicotinic alpha 9 subunit)
- COL8A2 (collagen type VIII alpha 2 chain)
- COPE (coat protein complex I subunit epsilon)
- CPA4 (carboxypeptidase A4)
- CROCC (ciliary rootlet coiled-coil, rootletin)
- CRTC3 (CREB regulated transcription coactivator 3)
- CRY2 (cryptochrome circadian regulator 2)
- CTF1 (cardiotrophin 1)
- CTRB2 (chymotrypsinogen B2)
- CXCR5 (C-X-C motif chemokine receptor 5)
- CYP2J2 (cytochrome P450 family 2 subfamily J member 2)
- CYP2W1 (cytochrome P450 family 2 subfamily W member 1)
- CYP51A1 (cytochrome P450 family 51 subfamily A member 1)
- DAPK1 (death associated protein kinase 1)
- DCAF10 (DDB1 and CUL4 associated factor 10)
- DDB1 (damage specific DNA binding protein 1)
- DLG1 (discs large MAGUK scaffold protein 1)
- DNAH9 (dynein axonemal heavy chain 9)
- DPY19L2P2 (DPY19L2 pseudogene 2)
- DTNA (dystrobrevin alpha)
- ERLIN1 (ER lipid raft associated 1)
- GAPVD1 (GTPase activating protein and VPS9 domains 1)
- GAR1 (GAR1 ribonucleoprotein)
- GRID2 (glutamate ionotropic receptor delta type subunit 2)
- GUF1 (GTP binding elongation factor GUF1)
- HAVCR1 (hepatitis A virus cellular receptor 1)
- IGFBP1 (insulin like growth factor binding protein 1)
- ITGA2B (integrin subunit alpha 2b)
- MAIP1 (matrix AAA peptidase interacting protein 1)
- MVB12B (multivesicular body subunit 12B)
- NPAS2 (neuronal PAS domain protein 2)
- NR0B1 (nuclear receptor subfamily 0 group B member 1)
- NR0B2 (nuclear receptor subfamily 0 group B member 2)
- NUDT21 (nudix hydrolase 21)
- NUP133 (nucleoporin 133)
- PLXDC1 (plexin domain containing 1)
- PPARG (peroxisome proliferator activated receptor gamma)
- PRKAG2 (protein kinase AMP-activated non-catalytic subunit gamma 2)
- PRX (periaxin)
- PTK2B (protein tyrosine kinase 2 beta)
- PTPN21 (protein tyrosine phosphatase non-receptor type 21)
- RBM15B (RNA binding motif protein 15B)
- RFX1 (regulatory factor X1)
- RRP8 (ribosomal RNA processing 8)
- SLC27A3 (solute carrier family 27 member 3)
- SLC30A10 (solute carrier family 30 member 10)
- SMC1A (structural maintenance of chromosomes 1A)
- SNCA (synuclein alpha)
- SQLE (squalene epoxidase)
- SRGN (serglycin)
- STXBP2 (syntaxin binding protein 2)
- SYNGR3 (synaptogyrin 3)
- TACC2 (transforming acidic coiled-coil containing protein 2)
- TAF6 (TATA-box binding protein associated factor 6)
- TCF12 (transcription factor 12)
- THAP11 (THAP domain containing 11)
- TRIM13 (tripartite motif containing 13)
- UBE2C (ubiquitin conjugating enzyme E2 C)
- VIPAS39 (VPS33B interacting protein, apical-basolateral polarity regulator, spe-39 homolog)

Down-regulated or lower (29):
CELF2, NPC1, ZNF783, GINS2, ZNF862, ASGR2, CD24, DOCK6, CALCRL, AIF1, FAM149B1, APOC4, CALU, APOD, ZNHIT6, PPIL2, ASIC2, LPAR2, HNRNPH2, BRCA2, ZNHIT2, ZNF821, ABCE1, ZNF83, STK39,
HFE, ARSD, NPBWR2, DYRK1B

Gene set: CPC015 NPC 24H-cgp 57380-10.0
